Organism: Homo sapiens
Source: Harmonizome dataset CM4AI KOLF21J CRISPRi Gene Perturbation Atlas
Set type: gene perturbation
Association: gene-gene perturbation associations by differential expression of gene A following perturbation of gene B
Measurement: gene expression by RNA-seq

Increased expression (270):
DEGS2, REN, TRIM77, TDRD6, OR2AJ1, LCN10, TTPA, PRSS36, TCP11, NPIPA3, LRRC61, LRRC63, HBZ, TNIP3, TAL2, PKD1L1, TM4SF20, VSTM2A, GJB5, PDE7B, PAX5, ARHGAP36, OLIG2, SSMEM1, GABRA4,
SFXN3, MYCT1, MUC20, B3GNT3, RNASE1, GPT, TPH1, NRSN1, TMEM184A, HIGD1C, RBP4, FXYD3, ACADL, CD34, PITX3, ANKRD30A, EMCN, SLC22A7, TRPC5OS, MPO, MYO1G, CLEC14A, KLLN, HMX1, CSNK2A3,
GSTT2, NMUR1, RTP3, ABCA2, SLC22A9, LOXL4, OSGIN1, CIMAP2, SIM1, HTRA4, RHCE, PKD2L1, SAG, SRPK3, BHLHE41, PRDM6, TMEM119, PABPC1L2B, SPAG4, ADIG, HBG2, MCHR2, TMA7B, PEAK3, ARMH2,
CFAP107, GARIN4, GSTT4, DEUP1, DUSP29, AJM1, PLG, PCDHGA9, GBP4, C9, GJD2, ZACN, LOC124900192, COLEC10, IGFL3, CD19, CELF3, PLIN5, TNFRSF6B, MUC6, CD160, PKP1, HES5, TSSK6, SRL,
CFAP45, ZAN, DEFB104A, FLT3LG, C10orf67, CKM, PCDHB11, PCDHA7, ZNF436, SPDYE6, USH1G, KLHL34, HORMAD1, EBF2, CYTH4, BTNL8, C11orf91, AQP7, CPSF4L, DCLK3, HSD11B1, ATP10B, GPR12, RGS11, HAMP,
NAT2, IL17REL, MYADML2, LRRC46, MYF6, KCNK3, ORM2, CSF1R, CTSW, INHA, MORN5, PCDHGA4, IL1A, TEKT5, MLIP, CHIT1, PTH2R, TTC16, APOC4, NR5A1, TREH, GOLGA6C, OTOP1, ADAM8, ADAM2,
HMGCS2, TMEM202, PLET1, IP6K3, KLK3, PCDHGB5, POTEE, HTR4, KCNRG, ZPBP, THEM5, SLC17A3, FKBP1C, CLCA1, RNF224, TMPRSS12, FRMPD1, GOLGA8O, IL17B, ART4, CFI, HLA-DQB1, AHSG, IFITM10, GCNT3,
HEPACAM, DEFB134, PXT1, BOLL, CLEC18A, ZMYND10, HSF5, ACKR2, MST1, C11orf42, CHRFAM7A, POU4F1, GCOM1, NGB, CABP7, MAPK11, FHAD1, KCTD21, H2BC13, MINAR2, MIXL1, SMU1, JSRP1, TSKU, SWSAP1,
TTC19, UBE2V1, CLN8, MRPS23, UPP1, ABR, KIF21A, AURKB, CYCS, RAB14, DAP, SNRPE, TBX20, RASD1, LSMEM1, USP44, CXCL17, TP73, ST8SIA3, GALNT9, TNFRSF25, MSH4, RGS9, IGLON5, CAPN1,
ZYG11B, TGM2, BOLA3, WIPI1, EIF1AX, JAK1, XPOT, SRP9, BEAN1, CNEP1R1, KHDC3L, MRPS7, FAM78B, WFDC2, RPL14, MTDH, ADAP1, INSIG1, CUL4B, ERAL1, REC114, GUCD1, POLR2K, NPC2, ZNF782,
COLGALT2, MOCOS, ZNF891, BCL2L12, NTMT1, ZNF660-ZNF197, COL6A3, TRMT10C, SMIM20, SLC7A1, DMKN, UBE2N, SP2, SIGIRR, FHL1, IL4R, INF2, MAD1L1, DNA2, EEF1B2

Decreased expression (115):
NANOS1, BTN3A3, CST6, MANSC1, BEND5, KISS1R, ICA1L, ZEB2, LRRC55, CACNA1F, CA7, THEM6, FAM229A, GREM2, PHYHIPL, CD101, SGK2, LONRF2, CD38, MAFA, RAI2, DES, SAPCD1, GIPR, SPMIP3,
SLC17A8, C1QTNF7, C1QTNF2, H3-7, NDNF, CD48, WFDC1, GPR162, GCKR, MAP3K7CL, NUDT7, FAT1, GABBR2, C2, DUSP2, ZNF600, NPY, TRIM65, MAGEL2, GPA33, SSR1, FSTL5, CLTRN, CSPG5, UBN2,
DEPDC1B, TSLIG3B, SH3GL2, TMEM248, PELI1, TNFAIP8L2-SCNM1, DUSP16, B4GALT3, RARS2, LYSMD2, MTMR4, TMEM196, PCGF6, INTS4, SHISA4, TMEM200C, CSPG4, MANEAL, CFAP91, SLMAP, ZBTB7B, C1RL, PLXNA4, UBE3D, SLFN5,
ADGRF3, H3C1, IRF2BPL, VPS16, EFNA1, TP53INP2, ZIC1, EIF2D, FGFR1OP2, ZNF35, EEF1AKMT2, GSDMD, IGF2BP3, EDC4, PNN, NCOA2, SNRPG, USP42, CDK5R1, DSE, ZNF621, ANGPT1, NECAB3, DOLPP1, CAVIN3,
DCTD, ESR2, TRIO, TMTC4, TSPOAP1, ATP6V0C, AVPI1, CDNF, KIT, IARS2, NPIPB6, SMYD4, CRYZL2P-SEC16B, SETD1A, EIF4H

Gene set: DPPA3
developmental pluripotency associated 3. This gene encodes a protein that in mice may function as a maternal factor during the preimplantation stage of development. In mice, this gene may play a role in transcriptional repression, cell division, and maintenance of cell pluripotentiality. In humans, related intronless loci are located on chromosomes 14 and X. [provided by RefSeq, Jul 2008] (NCBI Entrez Gene Database, 359787)
